Organism: Rattus norvegicus
Source: Enrichr library DrugMatrix
Set type: genes differentially expressed in rat or human cells and tissues after a compound
Resource: https://ntp.niehs.nih.gov/drugmatrix/

Up-regulated or higher (278):
Vwf, Ptcd3, Luc7l2, Cav3, Ngdn, Cd74, Pacsin2, Pts, Rpl32, Uba3, Rbpms2, Rab21, Pacc1, Snrpb, Mtx2, Ppp1cb, Rnf10, Fh, Uqcrh, Zfp638, Smad5, Ndufs6, Mdh2, Chchd3, Egln1,
Irf7, Ctnnal1, Suclg1, Pde4dip, Doc2g, Ndufb5, Dusp2, Rps11, Cox8b, Cd1d1, Rps3a, RGD1561181, Cxxc5, Vdac3, Clta, Rps8, Fth1, Glod5, Gja1, Brpf1, Rbm39, Tomm20, Dlat, Gpc1, Defb4,
Usp14, Cul3, Nfe2l2, Mdh1, Mavs, Trak1, Bfar, Ikzf5, Acot13, Pitpnb, Ndufa5, Rps17, Dhx38, Ndufb7, Son, Glul, Inpp5a, Gclm, Nptn, Prdx1, Afg3l2, Kank1, Nudt4, Fbxw5, Hnrnpm,
Scp2, Nisch, Usp28, Tubb4b, Cct2, Rpl23, Park7, Rnase4, Chmp5, Ran, Lrpprc, Hnrnpk, Lhfpl6, Ywhae, Fitm2, HIAT1, Serbp1, Tle5, Anapc5, Ptpn11, Mrpl16, Fam53a, Spink8, Atp5f1c, Prpf38b,
Tigar, Nek9, Pcca, Ywhah, Fhl1, Ivd, Pcbp1, Ldhal1, Inhbe, Ldaf1, Inha, Calm2, Dync1li2, Zfand6, Lypla1, Hypk, Adprhl1, Smpd1, Mrps30, Ucp2, Atp1b1, Bud31, Rere, Eef1b2, Cox6a2,
Prodh1, Tmem150a, Wdr83os, Rreb1, Bcap31, Hspa8, Tceal8, Eif5b-ps1, Cep19, Itga7, Acta1, Ldhb, Ttc7b, Bckdhb, Ndufs2, Dyrk2, Hadh, Retsat, Qki, Ankrd9, Katnbl1, Fyttd1, Coa5, Uqcrc2, Hdip1,
Timm10, Arl8b, Hmgb1, Htra3, Perp, Commd8, Kat2b, Zc3h15-ps3, Tpm1, Chpt1, Adsl, Akap17a, Ankmy2, Tacr1, Mfn2, Trak2, Hspa5, Smap2, Ddx50, Wls, Bmal1, Pxmp2, Rps6, Mrps35, Vegfa,
Acadl, Slc38a2, Cdc5l, Dynlt3, Miga2, Adora3, Fahd2a, Ndufa10l1, Hikeshi, Slc25a3, Arl2bp, Hprt1, Sdcbp, Atp5mf, Psmb4, Msl2, Nomo1, Tpt1, Lyz2, Etfb, Dpagt1, Atp5f1a, Cltc, Sorbs1, Hmgn1,
Plbd1, Psma2, Postn, Tmem11, Auh, Eif5, Lsm14a, Chordc1, St3gal6, LOC690109, Tmem38a, Hmbs, Wdr77, Krcc1, Pofut2, Tgoln2, Gbe1, Rps5, Clic5, Pdp1, Mgp, Pecr, Trappc13, Rps7-ps20, Dram2,
Bzw2, Plpp7, Ndufv2, Trim63, Slc16a1, Use1, Asb8, Rbbp7, Cav1, Fam162a, Popdc2, Mybpc3, Kcna2, Sod1, Acat1, Fundc1, Mrps28, Rhot1, Acss2, Decr1, Emc2, Emc10, Rbpms, Rpl35a, Cryab,
Alas1, Gspt1, Ankrd10, Rtl8a, Ubl3, Fez2, Mier1, Tnni3, Ccl6, Sypl1, Prkar1a, Nexn, Tfrc, Fgf9, Slc4a1ap, Lamp1, Trex1, Hltf, Mfn1, Aldh6a1, Psma4, Smim7, Ankrd13c, Dnpep, Paics,
Ubac2, Cx3cl1, Mif

Down-regulated or lower (321):
Abcf1, Abi3bp, Abra, Acaa2, Acads, Acsl1, Acyp1, Adamts1, Adamtsl4, Ak3, Akr1b1, Akt1, Alas2, Anxa1, Anxa2, Anxa5, Aoc3, Apoo, Araf, Arap1, Arf4, Arf5, Arid2, Armcx3, Atf3,
Atp5f1d, Atp5mc1, Atp5mc2, Atp5mc3, Atp5pb, Atp5po, Baiap2, Bckdk, Bri3, Bsg, Btf3, Btg2, Canx, Casq1, Cavin1, Cavin2, Cavin3, Cbx6, Ccdc141, Ccl5, Ccn2, Ccnd2, Ccng1, Cd36, Cdc42,
Cdv3l1, Cfl1, Chst10, Churc1, Cidea, Ckm, Clic2, Clpx, Clu, Col4a1, Col4a5, Col5a1, Col5a3, Col6a1, Cops9, Cox14, Cox17, Cox7b, Crat, Csde1, Csrp1, Csrp3, Cstb, Ctbp1, Cycs,
Cyp4b1, Ddx27, Dennd5a, Depp1, Dhrs11, Dhrs7c, Dmac1, Dnlz, Dynll1, Echs1, Eef2, Ehd2, Ehd4, Eif2s1, Eif4a1, Eif4e2, Eif4ebp1, Eln, Enc1, Esam, Fhl2, Fitm1, Fkbp1a, Flna, Fos,
Gabarap, Gadd45a, Gfm1, Gipc2, Git1, Gmpr, Got2, Gpihbp1, Gpx3, Grpel1, Guk1, H1f0, Hand1, Hcfc1r1, Higd2a, Hip1r, Hnrnpa1, Hopx, Hspb6, Hspb7, Hspb8, Hspe1, Htra1, Ibsp, Icam2,
Id3, Igfbp5, Il2rg, Iqsec2, Irf9, Ivns1abp, Jam2, Jun, Jup, Kcnk3, Kiaa1191, Klf4, Klf9, Pnp, Kmt2b, Kmt5a, Lamb2, Lamtor1, Ldha, Lmcd1, Lmod2, LOC100125365, Ltbp4, Macrod1, Maf1,
Man2c1, Map1a, Mbd3, Mcrip2, Mfge8, Mgat3, Micos10, Mims1, Mlip, Mlycd, Mpst, Mrpl17, Mrpl27, Mrps16, Mrps24, Mtus1, Myadm, Myl3, Mylk3, Napa, Ndrg4, Ndufb10, Ndufb8, Neurl2, Nfib,
Nid2, Nlgn2, Nme2, Nnt, Npc2, Nploc4, Nr0b2, Nrep, Obscn, Osbpl9, Paqr6, Pcolce, Pdk2, Pdk4, Pdlim1, Pdlim3, Pecam1, Penk, Per1, Pfdn1, Pfdn5, Pgk1, Phlda1, Phldb1, Phospho1,
Plaa, Plat, Plcg1, Plec, Plpp3, Plxnd1, Pnpla2, Poglut3, Ppa1, Ppif, Ppm1b, Ppp1cc, Ppp1r18, Ppp2ca, Ppp2r1b, Prdx2, Prph, Psma1, Psma6, Psmb3, Psmb7, Psmd2, Psmd3, Psmd4, Psme1,
Ptgis, Ptgr1, Ptp4a3, Rab11a, Rab11b, Rab3a, Rack1, Ramp2, Rangrf, Rela, RGD1565889, Rhoa, Rhoc, Rnf114, Rnf7, Rock2, Rpl10, Rpl10a, Rpl39, Rps10, Rps15, Rps19, Rps20, Rrad, Rras2,
RT1-Da, Rtn1, S100a1, Samm50, Scn1b, Scn7a, Sec11a, Selenof, Selenop, Selenow, Septin4, Sert1, Sesn1, Sgta, Slc25a20, Slc48a1, Sln, Smtn, Snw1, Snx3, Sorbs2, Sparc, Sparcl1, Sptbn1, Srsf5,
Stau1, Stmn1, Stmp1, Sub1, Tagln, Tagln2, Tcea3, Tcf4, Tcp11l2, Tie1, Timm17a, Timp4, Tjp1, Tln1, Tmem14c, Tmem223, Tmem256, Tmem82, Tnfrsf12a, Tob2, Tpd52l1, Tpm4, Tppp3, Tprg1l, Trap1,
Trim28, Trim72, Trpc4ap, Tsc22d1, Tspan3, Tuba1b, Tubb5, Txn1, Txnip, Ube2b, Unc119, Usp2, Usp5, Vdac2, Vegfb, Vim, Wbp2, Wsb2, Xirp1, Zfp36, Zfx

Set: Amiloride-22 mg/kg in CMC-Rat-Heart-5d
